Gene list: KIN001-266
Species: Homo sapiens
Database: Enrichr library LINCS L1000 Chem Pert Consensus Sigs
Set type: genes differentially expressed after treatment with a drug or compound
Resource: https://maayanlab.cloud/sigcom-lincs/#/Download

Up-regulated or higher (247):
PTX3, PHLDA1, TRIM29, LSS, SLC7A5, C1QA, VSIG4, CCDC86, SPOCK2, CASP1, FPR1, TPX2, HACD3, CDC6, FCGR2A, PPP1R3C, JCHAIN, FDPS, CDC20, MRPL39, SNRPB, CISH, NUDT15, ZWILCH, TIMM8B,
EIF4EBP1, CCND2, PUF60, HEBP2, NME1, AUTS2, KRT20, ZNF395, WNT5B, FEN1, WDR74, CD52, ARHGDIB, HMGCS2, FCER1A, EVI2A, SEC61B, HMGCS1, HSPA14, MRPL35, FADS2, GLIPR1, PDSS1, OSBPL1A, LST1,
GPRC5A, DKC1, SLC2A5, S100P, MRPS12, ENO1, S100A8, MARCKS, FGFBP1, CD59, SPINK1, MS4A6A, CEACAM6, PRC1, SRPRB, SELPLG, SNRPA1, HK1, CCNE2, TSLIG3A, SRM, LTF, GRWD1, ATP5F1C, MCM10,
AQP3, PPARG, MAP7, EMP3, CXCL10, GPX2, SERPINE2, FST, OTULINL, GNA15, CRLF3, TPM4, SERPINF1, KLK10, PAK1IP1, VAMP8, VPS35, TK1, GSTA1, TXNDC9, OTUB1, THBS1, DUSP3, HILPDA, MRPL3,
DHRS2, SORL1, PGAM1, CD53, CERS2, SNX7, CYC1, NPRL2, SQLE, PLK1, SCD, LYZ, PYCARD, GGCT, CD163, CSTA, CTSS, REEP5, FXYD5, HPGD, MOCOS, RIOX2, NGRN, COPS7A, TTK,
IL18, MRTO4, PNO1, TRIB3, PLAU, CXCL9, CASP10, PTRH2, WASHC4, DHCR24, PLEK2, PKM, MAD2L1, NAT10, S100A10, CKS2, FSCN1, SAMSN1, AKR1C2, ASNS, FCGR2C, PITX1, BBOX1, CYP51A1, TAGLN2,
MAMLD1, PTPRO, FOXM1, MSMO1, TACC3, STAP2, DHCR7, ANXA1, PLOD2, NR1H2, NCF4, PSMD10, TIMP3, CDC123, BHLHE41, APOC1, ADORA3, DDX39A, MNDA, HDGFL3, SERPINB5, PARP2, DEPDC1, STAM, MSR1,
SNX3, DSE, ME1, ITGAM, CIT, IPO13, CLC, IDI1, RPP40, PEA15, S100A9, CDCA3, ME2, SUMO3, AP1S1, SNX10, NCAPH, PPP1R14B, AMIGO2, AKR1C3, TPD52, TNS3, SOX10, HPCAL1, CORO1A,
CCNB1, CSF2RB, FAM13A, CCR2, MCUB, ZNF274, NSMAF, SDC1, TUBB4B, LAPTM5, RAB20, FCGR2B, CCNA2, C1QB, CDH19, YAP1, VPS37B, TIPIN, RAB32, PLXNC1, FAR2, ATF5, FABP7, ADORA2B, GATM,
LMO4, CDKN3, PTPRZ1, ACAT2, GINS2, UCHL3, MS4A4A, ALOX5, GPRC5B, RDX, PBK, UGP2, SNX5, KCNJ15, RFC2, KIF4A, NCAPG2, CENPU, DIPK1A, AKR1C1, FPR3, C3AR1

Down-regulated or lower (239):
ACSL5 ACTG2 ADD3 AKAP12 ANXA5 APLP2 APOD AQP1 ARID4B ASMTL ATG14 BEX1 BGN BRD4 BST2 BTG1 C2CD5 C4BPA CASP2 CCNG2 CCNL2 CD40 CD93 CDKN1C CELSR2
CES1 CFB CHD4 CHRDL1 CHST2 CITED2 CLEC11A CLU CNN1 COL18A1 CPD CPS1 CRABP1 CST1 CST4 CTSF DDX3X DEFB1 DES DKK1 DLK1 DNAJC12 DUSP2 EEF1A2 EFNA1
EGR1 EGR2 EGR3 EIF2S3 EIF3L EIF4A2 ENPP1 FAXDC2 FGF9 FGFR1 FGG FLNC FMOD FOSB FOXO1 FOXO4 FSTL1 FUCA1 GABARAPL1 GABARAPL2 GABRP GAS1 GCC2 GLI3 GMPR
GNAI1 GNG11 GOLGA8H GOLM1 GPR137B GREB1 GSTM3 GULP1 HBP1 HDAC1 HEY1 HNRNPA1 HS2ST1 HSD17B11 HSPB8 ID1 ID2 ID3 IFI27 IFI6 IFITM1 IGBP1 IL1R1 INSR IRS1
IRS2 ISG15 JMJD1C KDM6A KLF4 KLHL21 KLHL24 KLK2 KRT19 LMO2 LPCAT1 LRRFIP1 LY6E LY75 MACF1 MAN2B2 MAOA MAOB MARCKSL1 MAST2 MATN2 MDK MEIS1 MGP MMP1
MMP7 MN1 MOAP1 MSX1 MT1E MT1F MT1G MT1H MT1HL1 MT1X MT2A MTUS1 MYBPC1 MYH10 MYL6B MYLIP MYO10 MYOF MYRF NBEA NFAT5 NINL NPTN NPTXR NPY
NR4A2 OGN OGT OLFM1 PALLD PCCA PCM1 PCMTD2 PCOLCE PCP4 PDGFD PDLIM3 PEG3 PENK PGGHG PHIP PIKFYVE PLCB1 PLIN2 PNN PPP1R16B PRAF2 PRAME PROM1 PTCH1
PTGS2 RAB40B RAI2 RAMP1 RBM38 RBM6 RBP1 RCOR1 REG1A RELN RETREG2 RGS5 RHOF RSRP1 SAT1 SCG2 SCPEP1 SEMA3B SERPINA1 SERPINB9 SEZ6L2 SIDT2 SIRT3 SLC1A1 SLC26A2
SNAP25 SOX4 SPATA2L SPINK2 SPON2 ST13 STK39 SYF2 SYT1 TBL1X TCIM TFPI TFPI2 THOC2 TMC5 TMEM59 TMSB15A TNKS TOB1 TOB2 TPBG TPM2 TRIM8 TSPAN3 TSPAN8
TST TUG1 VWF WDR19 WDR45 WEE1 WFDC2 WIF1 WSB1 ZBTB16 ZDHHC11 ZDHHC17 ZNF277 ZNF83
